# CPC006 HCC15 6H-r406-10.0

Organism: Homo sapiens
Source: Enrichr library LINCS L1000 Chem Pert
Set type: genes differentially expressed after treatment with a drug or compound
Resource: https://clue.io/

Up-regulated or higher (55):
- KAZN (kazrin, periplakin interacting protein)
- KIF22 (kinesin family member 22)
- ECPAS (Ecm29 proteasome adaptor and scaffold)
- GABRA4 (gamma-aminobutyric acid type A receptor subunit alpha4)
- ELP4 (elongator acetyltransferase complex subunit 4)
- CACNA1G (calcium voltage-gated channel subunit alpha1 G)
- CTRB2 (chymotrypsinogen B2)
- DDX17 (DEAD-box helicase 17)
- EDA (ectodysplasin A)
- CYP2D6 (cytochrome P450 family 2 subfamily D member 6 (gene/pseudogene))
- FRS2 (fibroblast growth factor receptor substrate 2)
- CD209 (CD209 molecule)
- PLA2G2E (phospholipase A2 group IIE)
- EPOR (erythropoietin receptor)
- BHLHE40 (basic helix-loop-helix family member e40)
- ADCY3 (adenylate cyclase 3)
- FUBP1 (far upstream element binding protein 1)
- HLA-DRA (major histocompatibility complex, class II, DR alpha)
- KLHL27 (kelch like family member 27)
- KRT31 (keratin 31)
- GNL3L (G protein nucleolar 3 like)
- CRTC1 (CREB regulated transcription coactivator 1)
- ENTREP3 (endosomal transmembrane epsin interactor 3)
- P4HA2 (prolyl 4-hydroxylase subunit alpha 2)
- DHTKD1 (dehydrogenase E1 and transketolase domain containing 1)
- CACNB2 (calcium voltage-gated channel auxiliary subunit beta 2)
- FMR1 (fragile X messenger ribonucleoprotein 1)
- C5 (complement C5)
- FAM184A (family with sequence similarity 184 member A)
- HNF4A (hepatocyte nuclear factor 4 alpha)
- AKAP8 (A-kinase anchoring protein 8)
- RELB (RELB proto-oncogene, NF-kB subunit)
- CCNA2 (cyclin A2)
- NSUN3 (NOP2/Sun RNA methyltransferase 3)
- CYP1A2 (cytochrome P450 family 1 subfamily A member 2)
- HCK (HCK proto-oncogene, Src family tyrosine kinase)
- ASMT (acetylserotonin O-methyltransferase)
- ARID3B (AT-rich interaction domain 3B)
- ENOX2 (ecto-NOX disulfide-thiol exchanger 2)
- LINC00588 (long independently transcribed non-coding RNA 588)
- CALD1 (caldesmon 1)
- XK (X-linked Kx blood group antigen, Kell and VPS13A binding protein)
- IPPK (inositol-pentakisphosphate 2-kinase)
- TAPBPL (TAP binding protein like)
- ADGRE5 (adhesion G protein-coupled receptor E5)
- CLASP2 (cytoplasmic linker associated protein 2)
- POU5F1P4 (POU class 5 homeobox 1 pseudogene 4)
- ACO2 (aconitase 2)
- ABI2 (abl interactor 2)
- PTBP2 (polypyrimidine tract binding protein 2)
- CBX4 (chromobox 4)
- CA14 (carbonic anhydrase 14)
- C6orf120 (chromosome 6 open reading frame 120)
- ATN1 (atrophin 1)
- HFE (homeostatic iron regulator)

Down-regulated or lower (57):
- ACSF2 (acyl-CoA synthetase family member 2)
- AGFG2 (ArfGAP with FG repeats 2)
- AK1 (adenylate kinase 1)
- AKT1 (AKT serine/threonine kinase 1)
- APMAP (adipocyte plasma membrane associated protein)
- ARHGAP25 (Rho GTPase activating protein 25)
- ARHGEF10 (Rho guanine nucleotide exchange factor 10)
- ASB4 (ankyrin repeat and SOCS box containing 4)
- ASIC2 (acid sensing ion channel subunit 2)
- ASS1 (argininosuccinate synthase 1)
- BCR (BCR activator of RhoGEF and GTPase)
- BLTP2 (bridge-like lipid transfer protein family member 2)
- BTD (biotinidase)
- C6orf62 (chromosome 6 open reading frame 62)
- CACNA1I (calcium voltage-gated channel subunit alpha1 I)
- CAMSAP1 (calmodulin regulated spectrin associated protein 1)
- CAPN10 (calpain 10)
- CAV1 (caveolin 1)
- CDC14B (cell division cycle 14B)
- CDKN2D (cyclin dependent kinase inhibitor 2D)
- CEP85 (centrosomal protein 85)
- CFLAR (CASP8 and FADD like apoptosis regulator)
- CHD8 (chromodomain helicase DNA binding protein 8)
- CLEC16A (C-type lectin domain containing 16A)
- COPS8 (COP9 signalosome subunit 8)
- CTBP2 (C-terminal binding protein 2)
- DHRS9 (dehydrogenase/reductase 9)
- DTNB (dystrobrevin beta)
- DYRK1B (dual specificity tyrosine phosphorylation regulated kinase 1B)
- EIF4E (eukaryotic translation initiation factor 4E)
- ENPP1 (ectonucleotide pyrophosphatase/phosphodiesterase 1)
- FAM110D (family with sequence similarity 110 member D)
- FAM66D (family with sequence similarity 66 member D)
- FAT1 (FAT atypical cadherin 1)
- FBXW10B (F-box and WD repeat domain containing 10B)
- FKBP4 (FKBP prolyl isomerase 4)
- FRZB (frizzled related protein)
- GOSR2 (golgi SNAP receptor complex member 2)
- GPC1 (glypican 1)
- GRM2 (glutamate metabotropic receptor 2)
- HLA-DRA (major histocompatibility complex, class II, DR alpha)
- HMOX1 (heme oxygenase 1)
- HOMER2 (homer scaffold protein 2)
- ITGB3BP (integrin subunit beta 3 binding protein)
- LAMA3 (laminin subunit alpha 3)
- LINC01565 (long independently transcribed non-coding RNA 1565)
- MELK (maternal embryonic leucine zipper kinase)
- MTERF3 (mitochondrial transcription termination factor 3)
- NPAS2 (neuronal PAS domain protein 2)
- NRAS (NRAS proto-oncogene, GTPase)
- NRG1 (neuregulin 1)
- PPIL2 (peptidylprolyl isomerase like 2)
- SH3BP5 (SH3 domain binding protein 5)
- TMEM230 (transmembrane protein 230)
- TOX4 (TOX high mobility group box family member 4)
- TSKU (tsukushi, small leucine rich proteoglycan)
- ZMIZ1 (zinc finger MIZ-type containing 1)
